Tetracycline (hydrochloride)_C-33 A
Homo sapiens, Harmonizome dataset Tahoe Therapeutics Tahoe 100M Perturbation Atlas

Tetracycline (hydrochloride) perturbation in C-33 A cell line (Tahoe Therapeutics)

Set type: drug perturbation
Association: gene-drug perturbation associations by differential expression of gene following drug perturbation
Measurement: gene expression by RNA-seq

Increased expression (100):
- HSP90AA1 (heat shock protein 90 alpha family class A member 1)
- HSP90AB1 (heat shock protein 90 alpha family class B member 1)
- GBE1 (1,4-alpha-glucan branching enzyme 1)
- HNRNPU (heterogeneous nuclear ribonucleoprotein U)
- NUP58 (nucleoporin 58)
- UBR5 (ubiquitin protein ligase E3 component n-recognin 5)
- EGLN1 (egl-9 family hypoxia inducible factor 1)
- ENO1 (enolase 1)
- KMT2C (lysine methyltransferase 2C)
- LDHA (lactate dehydrogenase A)
- HELZ (helicase with zinc finger)
- PIAS2 (protein inhibitor of activated STAT 2)
- NPAS3 (neuronal PAS domain protein 3)
- KIAA1958 (KIAA1958)
- ZNF292 (zinc finger protein 292)
- RPL17-C18orf32 (RPL17-C18orf32 readthrough)
- RBPJ (recombination signal binding protein for immunoglobulin kappa J region)
- HMGB2 (high mobility group box 2)
- SLF1 (SMC5/6 complex localization factor 1)
- XPO1 (exportin 1)
- WSB1 (WD repeat and SOCS box containing 1)
- BBX (BBX high mobility group box domain containing)
- TXNRD1 (thioredoxin reductase 1)
- SHROOM3 (shroom family member 3)
- CSDE1 (cold shock domain containing E1)
- ARID2 (AT-rich interaction domain 2)
- PRKRIP1 (PRKR interacting protein 1)
- UBA6 (ubiquitin like modifier activating enzyme 6)
- PRELID2 (PRELI domain containing 2)
- HILPDA (hypoxia inducible lipid droplet associated)
- CTNNA2 (catenin alpha 2)
- TNPO3 (transportin 3)
- ZFP36L1 (ZFP36 like 1 zinc finger CCCH-type)
- IPO7 (importin 7)
- TOP2A (DNA topoisomerase II alpha)
- HNRNPR (heterogeneous nuclear ribonucleoprotein R)
- TENM2 (teneurin transmembrane protein 2)
- SMYD3 (SET and MYND domain containing 3)
- ATRN (attractin)
- CENPF (centromere protein F)
- KDM6A (lysine demethylase 6A)
- MKI67 (marker of proliferation Ki-67)
- GYS1 (glycogen synthase 1)
- DNAJC1 (DnaJ heat shock protein family (Hsp40) member C1)
- PDK3 (pyruvate dehydrogenase kinase 3)
- SYNCRIP (synaptotagmin binding cytoplasmic RNA interacting protein)
- BNIP3L (BCL2 interacting protein 3 like)
- TBK1 (TANK binding kinase 1)
- SYNE2 (spectrin repeat containing nuclear envelope protein 2)
- OGA (O-GlcNAcase)
- NFE2L1 (NFE2 like bZIP transcription factor 1)
- SET (SET nuclear proto-oncogene)
- SRRM1 (serine and arginine repetitive matrix 1)
- PFKFB4 (6-phosphofructo-2-kinase/fructose-2,6-biphosphatase 4)
- CNN2 (calponin 2)
- GPBP1 (GC-rich promoter binding protein 1)
- MXI1 (MAX interactor 1, dimerization protein)
- UBE2D3 (ubiquitin conjugating enzyme E2 D3)
- RPL22L1 (ribosomal protein L22 like 1)
- ANP32B (acidic nuclear phosphoprotein 32 family member B)
- RNMT (RNA guanine-7 methyltransferase)
- TET2 (tet methylcytosine dioxygenase 2)
- YWHAZ (tyrosine 3-monooxygenase/tryptophan 5-monooxygenase activation protein zeta)
- BRWD3 (bromodomain and WD repeat domain containing 3)
- FAM162A (family with sequence similarity 162 member A)
- P4HA1 (prolyl 4-hydroxylase subunit alpha 1)
- CHD1 (chromodomain helicase DNA binding protein 1)
- RPS12 (ribosomal protein S12)
- BNIP3 (BCL2 interacting protein 3)
- PTBP2 (polypyrimidine tract binding protein 2)
- LPIN2 (lipin 2)
- LMNB1 (lamin B1)
- MIMS1 (mitochondrial inner membrane structural 1)
- CTDSPL2 (CTD small phosphatase like 2)
- SRRM2 (serine/arginine repetitive matrix 2)
- YEATS2 (YEATS domain containing 2)
- EPC1 (enhancer of polycomb 1)
- GPHN (gephyrin)
- ZNF608 (zinc finger protein 608)
- HS2ST1 (heparan sulfate 2-O-sulfotransferase 1)
- ASCC3 (activating signal cointegrator 1 complex subunit 3)
- GRID2 (glutamate ionotropic receptor delta type subunit 2)
- ZMYM2 (zinc finger MYM-type containing 2)
- RTN4 (reticulon 4)
- PTPN12 (protein tyrosine phosphatase non-receptor type 12)
- WDPCP (WD repeat containing planar cell polarity effector)
- LATS2 (large tumor suppressor kinase 2)
- EIF4B (eukaryotic translation initiation factor 4B)
- KIF5B (kinesin family member 5B)
- SMC3 (structural maintenance of chromosomes 3)
- FAM13A (family with sequence similarity 13 member A)
- XKR6 (XK related 6)
- PIK3C2A (phosphatidylinositol-4-phosphate 3-kinase catalytic subunit type 2 alpha)
- EGR1 (early growth response 1)
- KMT2E (lysine methyltransferase 2E (inactive))
- PNN (pinin, desmosome associated protein)
- SPATS2 (spermatogenesis associated serine rich 2)
- KDM2A (lysine demethylase 2A)
- NPM1 (nucleophosmin 1)
- KIAA1328 (KIAA1328)

Decreased expression (100):
GAPDH ACTG1 ERBB4 SLIT2 TENM3 SCD RPL35A MCTP1 CASK EIF1 ARHGAP32 BACH2 CELF2 RPL34 RPS11 ATP5F1B EIF4G3 RPS23 MLIP RPL8 UBC APBB2 RIGI HSP90B1 HSPA5
DDX5 PABPC1 PCNX4 IARS1 BNC2 RPS21 SETX GNAS CCDC138 RAD51B RPLP1 RPS29 CANX KCNH5 HMGB1 RPS10 EIF4A2 AHI1 WLS ZNF644 RPS24 RPS19 BICD1 RPS15 CADM2
RPL37 TBCA ANKRD11 UBR4 RCC1 FBXL7 GNB1 LARP4B RPL31 PPDPF DNAH14 ATF4 ANKS1B UBAP2 LOC112694756 REEP3 ZCCHC7 ZSCAN5A RBMX RPL9 AKAP6 NT5C2 CRK RERE RPL38
RPL11 RHOA AP2B1 INTS6 PRRC2B TPT1 FASN STAU1 CMSS1 OSBPL10 CDK12 DSCAM COMMD10 CARS1 ZNF33A HDAC4 TRMT112 RHEB KMT2A NEBL ZNFX1 FUS PMP22 ZBTB20 SIK2
